Organism: Homo sapiens
Source: Enrichr library SysMyo Muscle Gene Sets
Set type: genes differentially expressed in disease samples or models against controls
Resource: http://sys-myo.rhcloud.com/

Up-regulated or higher (101):
- AC025171.1
- ADPRHL1 (ADP-ribosylhydrolase like 1)
- AHSA2P (activator of HSP90 ATPase homolog 2, pseudogene)
- AKAP9 (A-kinase anchoring protein 9)
- AMPD1 (adenosine monophosphate deaminase 1)
- ANGPT1 (angiopoietin 1)
- ANK2 (ankyrin 2)
- ANK3 (ankyrin 3)
- ANKRD23 (ankyrin repeat domain 23)
- ANKRD26 (ankyrin repeat domain 26)
- APOC1P1 (apolipoprotein C1 pseudogene 1)
- ATP1B4 (ATPase Na+/K+ transporting family member beta 4)
- BAZ2B (bromodomain adjacent to zinc finger domain 2B)
- C2CD5 (C2 calcium dependent domain containing 5)
- C2orf68 (chromosome 2 open reading frame 68)
- CCDC18-AS1 (CCDC18 antisense RNA 1)
- CD36 (CD36 molecule (CD36 blood group))
- CIRBP (cold inducible RNA binding protein)
- CLASP2 (cytoplasmic linker associated protein 2)
- COL15A1 (collagen type XV alpha 1 chain)
- COL21A1 (collagen type XXI alpha 1 chain)
- COL4A3 (collagen type IV alpha 3 chain)
- COQ10A (coenzyme Q10A)
- CTD-3051D23.4
- DST (dystonin)
- DUSP10 (dual specificity phosphatase 10)
- DYRK2 (dual specificity tyrosine phosphorylation regulated kinase 2)
- EFHC1 (EF-hand domain containing 1)
- EPB41L2 (erythrocyte membrane protein band 4.1 like 2)
- ERBIN (erbb2 interacting protein)
- EXOC6 (exocyst complex component 6)
- FAM184B (family with sequence similarity 184 member B)
- FBXO9 (F-box protein 9)
- FILIP1L (filamin A interacting protein 1 like)
- FREM2 (FRAS1 related extracellular matrix 2)
- FSD2 (fibronectin type III and SPRY domain containing 2)
- FTX (FTX transcript, XIST regulator)
- GATAD1 (GATA zinc finger domain containing 1)
- GOLGA8A (golgin A8 family member A)
- GOLGB1 (golgin B1)
- GPATCH2L (G-patch domain containing 2 like)
- HERC1 (HECT and RLD domain containing E3 ubiquitin protein ligase family member 1)
- HLTF (helicase like transcription factor)
- HNRNPA2B1 (heterogeneous nuclear ribonucleoprotein A2/B1)
- HNRNPU (heterogeneous nuclear ribonucleoprotein U)
- IFIT1 (interferon induced protein with tetratricopeptide repeats 1)
- IREB2 (iron responsive element binding protein 2)
- ITFG1 (integrin alpha FG-GAP repeat containing 1)
- KCNJ2 (potassium inwardly rectifying channel subfamily J member 2)
- LARP7 (La ribonucleoprotein 7, transcriptional regulator)
- LDB3 (LIM domain binding 3)
- LIMCH1 (LIM and calponin homology domains 1)
- LMO7 (LIM domain 7)
- LUC7L3 (LUC7 like 3 pre-mRNA splicing factor)
- MACF1 (microtubule actin crosslinking factor 1)
- MALAT1 (metastasis associated lung adenocarcinoma transcript 1)
- MED14 (mediator complex subunit 14)
- MIR133A1HG (MIR133A1 host gene)
- MIR137HG (MIR137 host gene)
- MTX3 (metaxin 3)
- MYH7B (myosin heavy chain 7B)
- N4BP2L2 (NEDD4 binding protein 2 like 2)
- NEAT1 (nuclear paraspeckle assembly transcript 1)
- NEMF (nuclear export mediator factor)
- NR2C1 (nuclear receptor subfamily 2 group C member 1)
- ORC3 (origin recognition complex subunit 3)
- PABPN1 (poly(A) binding protein nuclear 1)
- PCSK7 (proprotein convertase subtilisin/kexin type 7)
- PDP1 (pyruvate dehydrogenase phosphatase catalytic subunit 1)
- PNISR (PNN interacting serine and arginine rich protein)
- PTPN4 (protein tyrosine phosphatase non-receptor type 4)
- RAD17 (RAD17 checkpoint clamp loader component)
- RALGAPA1 (Ral GTPase activating protein catalytic subunit alpha 1)
- RASA1 (RAS p21 protein activator 1)
- RBFOX2 (RNA binding fox-1 homolog 2)
- RNPC3 (RNA binding region (RNP1, RRM) containing 3)
- RP11-119F7.5
- RP11-258C19.7
- RP11-285J16.1
- RP11-553L6.5
- RP5-1092A3.4
- SEMA3C (semaphorin 3C)
- SF3B1 (splicing factor 3b subunit 1)
- SPX (spexin hormone)
- SYNC (syncoilin, intermediate filament protein)
- SYNM (synemin)
- TOGARAM1 (TOG array regulator of axonemal microtubules 1)
- TTC14 (tetratricopeptide repeat domain 14)
- TTC3 (tetratricopeptide repeat domain 3)
- TTC3P1 (tetratricopeptide repeat domain 3 pseudogene 1)
- TTN (titin)
- UACA (uveal autoantigen with coiled-coil domains and ankyrin repeats)
- UBA5 (ubiquitin like modifier activating enzyme 5)
- UNC13B (unc-13 homolog B)
- VPS13A (vacuolar protein sorting 13 homolog A)
- WSB1 (WD repeat and SOCS box containing 1)
- ZBTB20 (zinc finger and BTB domain containing 20)
- ZNF207 (zinc finger protein 207)
- ZNF493 (zinc finger protein 493)
- ZNF514 (zinc finger protein 514)
- ZSCAN30 (zinc finger and SCAN domain containing 30)

Gene set: MGS599 Human old skel muscle myotonic dystrophy type 2 v healthy GSE7014
Study: GSE7014
